Gene set: LJP006 HA1E 24H-GSK-2126458-10
Species: Homo sapiens
Database: Enrichr library LINCS L1000 Chem Pert
Set type: genes differentially expressed after treatment with a drug or compound
Resource: https://clue.io/

Up-regulated or higher (129):
CPA3, CTDSP2, MMP2, LTF, GGA1, CCNB1IP1, CA2, PILRB, PLAU, AXIN1, DUSP4, MMP9, ABCC3, GSAP, N4BP2L1, HMGA1, ITGA10, OLFML2A, KCNJ2, AHNAK2, RIMS3, P2RX4, PDE4D, TMEM35A, CTBP1,
BCL3, NELL2, GZMA, SOX11, CTSK, VAT1, SLC35E2B, TFPI, TSPAN4, HES1, MUC5B, JADE2, IGHMBP2, LMO3, RALGDS, ABCA1, RNF44, LPAR6, VEGFA, ITGB4, NPIPA1, PGGHG, IRS2, SST, GCNT3,
DNAJB2, CDCP1, TPSAB1, PMAIP1, GNLY, SERPINF1, ARL4C, SELENOP, SLC6A15, SAT1, RGS17, CP, DOCK4, ANXA1, SOX4, MLPH, ITGA3, CACNB3, ITPR3, SQSTM1, EZH1, DUSP6, TMEM158, GRB10, SOD2,
SLC7A7, ANKRD36B, COCH, COL5A2, LINC00342, ZNF589, TGIF1, GSDMB, ARHGAP32, SLC11A2, HPGD, KYNU, LGALS8, STX1A, CDK19, CA11, DDIT3, RGS2, NT5E, FAM193B, MGAT4B, TSC22D3, MAFF, LETMD1, IDO1,
CLEC2B, NR4A2, SYNE3, FAS, CHI3L1, TGFB1, TPSB2, HOXD1, HEBP1, ETV1, HOMER3, TNFSF10, PERP, CD55, MAFB, GPR37, FCGBP, STEAP1, AKR1C3, KCNN4, ANXA4, PLPP2, IL10RA, CAPG, NPC1,
MTMR11, MKNK1, HMOX1, CEBPB

Down-regulated or lower (119):
- ABAT (4-aminobutyrate aminotransferase)
- ABCE1 (ATP binding cassette subfamily E member 1)
- ADAMTS1 (ADAM metallopeptidase with thrombospondin type 1 motif 1)
- AK2 (adenylate kinase 2)
- AK4 (adenylate kinase 4)
- AKR7A2 (aldo-keto reductase family 7 member A2)
- ALCAM (activated leukocyte cell adhesion molecule)
- AQP3 (aquaporin 3 (Gill blood group))
- ATG3 (autophagy related 3)
- ATP5MC1 (ATP synthase membrane subunit c locus 1)
- ATP6V0B (ATPase H+ transporting V0 subunit b)
- BNIP3 (BCL2 interacting protein 3)
- BST2 (bone marrow stromal cell antigen 2)
- CALD1 (caldesmon 1)
- CALU (calumenin)
- CBR3 (carbonyl reductase 3)
- CCL2 (C-C motif chemokine ligand 2)
- CD59 (CD59 molecule (CD59 blood group))
- CDC25A (cell division cycle 25A)
- CDH2 (cadherin 2)
- CETN2 (centrin 2)
- CHSY1 (chondroitin sulfate synthase 1)
- COL1A1 (collagen type I alpha 1 chain)
- CSRP1 (cysteine and glycine rich protein 1)
- CXCL12 (C-X-C motif chemokine ligand 12)
- CXCL14 (C-X-C motif chemokine ligand 14)
- CYB5A (cytochrome b5 type A)
- CYCS (cytochrome c, somatic)
- DCXR (dicarbonyl and L-xylulose reductase)
- DDIT4 (DNA damage inducible transcript 4)
- DHCR24 (24-dehydrocholesterol reductase)
- DHCR7 (7-dehydrocholesterol reductase)
- DHRS2 (dehydrogenase/reductase 2)
- DLC1 (DLC1 Rho GTPase activating protein)
- EBP (EBP cholestenol delta-isomerase)
- EGF (epidermal growth factor)
- EIF4E (eukaryotic translation initiation factor 4E)
- FERMT2 (FERM domain containing kindlin 2)
- FKBP11 (FKBP prolyl isomerase 11)
- FKBP14 (FKBP prolyl isomerase 14)
- G3BP1 (G3BP stress granule assembly factor 1)
- GPX2 (glutathione peroxidase 2)
- GPX7 (glutathione peroxidase 7)
- GREM1 (gremlin 1, DAN family BMP antagonist)
- GSTM3 (glutathione S-transferase mu 3)
- GYG1 (glycogenin 1)
- HMGCS1 (3-hydroxy-3-methylglutaryl-CoA synthase 1)
- HOXC6 (homeobox C6)
- IGFBP3 (insulin like growth factor binding protein 3)
- IGFBP5 (insulin like growth factor binding protein 5)
- IL6ST (interleukin 6 cytokine family signal transducer)
- INSIG1 (insulin induced gene 1)
- KAZN (kazrin, periplakin interacting protein)
- KRT13 (keratin 13)
- KRT4 (keratin 4)
- LAMP5 (lysosome associated membrane protein 5)
- LEF1 (lymphoid enhancer binding factor 1)
- LMCD1 (LIM and cysteine rich domains 1)
- LOX (lysyl oxidase)
- MAGEA12 (MAGE family member A12)
- MAGEA3 (MAGE family member A3)
- MAGEA6 (MAGE family member A6)
- MAGT1 (magnesium transporter 1)
- MAL (mal, T cell differentiation protein (MAL blood group))
- MATN2 (matrilin 2)
- MLEC (malectin)
- MOK (MOK protein kinase)
- MRTO4 (MRT4 homolog, ribosome maturation factor)
- MSMO1 (methylsterol monooxygenase 1)
- MYCBP (MYC binding protein)
- MYH10 (myosin heavy chain 10)
- MYL9 (myosin light chain 9)
- NAT1 (N-acetyltransferase 1)
- NEDD9 (neural precursor cell expressed, developmentally down-regulated 9)
- NFATC3 (nuclear factor of activated T cells 3)
- NME1 (NME/NM23 nucleoside diphosphate kinase 1)
- NOLC1 (nucleolar and coiled-body phosphoprotein 1)
- NR2F2 (nuclear receptor subfamily 2 group F member 2)
- OLFM4 (olfactomedin 4)
- OXTR (oxytocin receptor)
- P4HA1 (prolyl 4-hydroxylase subunit alpha 1)
- PAX8 (paired box 8)
- PBK (PDZ binding kinase)
- PLCB4 (phospholipase C beta 4)
- PPP1R3C (protein phosphatase 1 regulatory subunit 3C)
- PRDX4 (peroxiredoxin 4)
- PRPS1 (phosphoribosyl pyrophosphate synthetase 1)
- PSMD12 (proteasome 26S subunit, non-ATPase 12)
- PYCR1 (pyrroline-5-carboxylate reductase 1)
- QPRT (quinolinate phosphoribosyltransferase)
- RAB11FIP1 (RAB11 family interacting protein 1)
- RCAN1 (regulator of calcineurin 1)
- RPL27A (ribosomal protein L27a)
- SACS (sacsin molecular chaperone)
- SCUBE2 (signal peptide, CUB domain and EGF like domain containing 2)
- SEC22B (SEC22 homolog B, vesicle trafficking protein)
- SERP1 (stress associated endoplasmic reticulum protein 1)
- SFRP1 (secreted frizzled related protein 1)
- SH3YL1 (SH3 and SYLF domain containing 1)
- SHCBP1 (SHC binding and spindle associated 1)
- SKP2 (S-phase kinase associated protein 2)
- SORD (sorbitol dehydrogenase)
- SPARC (secreted protein acidic and cysteine rich)
- SPCS3 (signal peptidase complex subunit 3)
- SQLE (squalene epoxidase)
- SRGN (serglycin)
- SRM (spermidine synthase)
- SRPRB (SRP receptor subunit beta)
- SSR1 (signal sequence receptor subunit 1)
- TACSTD2 (tumor associated calcium signal transducer 2)
- TFDP1 (transcription factor Dp-1)
- THBS1 (thrombospondin 1)
- THY1 (Thy-1 cell surface antigen)
- TNS1 (tensin 1)
- TSLIG3A (tRNA splicing ligase complex subunit 3A)
- UAP1 (UDP-N-acetylglucosamine pyrophosphorylase 1)
- UGCG (UDP-glucose ceramide glucosyltransferase)
- VDAC1 (voltage dependent anion channel 1)
- XBP1 (X-box binding protein 1)
